Gene set: CPC017 A549 24H-ag 494-10.0
Species: Homo sapiens
Database: Enrichr library LINCS L1000 Chem Pert
Set type: genes differentially expressed after treatment with a drug or compound
Resource: https://clue.io/

Up-regulated or higher (66):
IFT81, ENTREP3, RBCK1, ADM, PPIC, CGGBP1, GRIK1, STX1A, EP300, FOXG1, PTK2B, CLN3, LAMP2, DCAF11, OGT, CLU, P2RY2, GFAP, DNTTIP2, ABHD2, ENSA, CPSF7, CBFA2T2, EIF3M, ATG12,
AKAP13, ANK1, BTF3P11, AFF1, BRD3OS, ATP6V0C, VIPAS39, KAT8, APEH, DPT, MIA2, CBLL1, CDC14B, ABCC8, CTRL, ATAD2, ADAMTS8, BABAM2, CLCNKB, ERAP1, ARHGAP11A, STAMBP, ACAA2, HUNK, ITCH,
CASKIN2, CD81, ETF1, ANKRD12, MBNL2, COPZ1, CCND2, CEP68, ARHGAP26, APLNR, CDC14A, ABCA1, FXR1, CYLD, DPYSL4, MARS1

Down-regulated or lower (25):
- ATP6V1E1 (ATPase H+ transporting V1 subunit E1)
- GPR161 (G protein-coupled receptor 161)
- SLC25A46 (solute carrier family 25 member 46)
- ETFB (electron transfer flavoprotein subunit beta)
- CBLB (Cbl proto-oncogene B)
- SMAD3 (SMAD family member 3)
- CTSD (cathepsin D)
- CR2 (complement C3d receptor 2)
- FGA (fibrinogen alpha chain)
- FKBP4 (FKBP prolyl isomerase 4)
- CTTN (cortactin)
- ADPRH (ADP-ribosylarginine hydrolase)
- ETHE1 (ETHE1 persulfide dioxygenase)
- ADK (adenosine kinase)
- PGM1 (phosphoglucomutase 1)
- PLEKHH3 (pleckstrin homology, MyTH4 and FERM domain containing H3)
- BNIP3 (BCL2 interacting protein 3)
- GOSR2 (golgi SNAP receptor complex member 2)
- FAM149B1 (family with sequence similarity 149 member B1)
- TRPV6 (transient receptor potential cation channel subfamily V member 6)
- INPP1 (inositol polyphosphate-1-phosphatase)
- HOXD10 (homeobox D10)
- CD47 (CD47 molecule)
- TNFRSF4 (TNF receptor superfamily member 4)
- GRTP1 (growth hormone regulated TBC protein 1)
